Gene set: CPC018 ASC 24H-imd 0354-10.0
Species: Homo sapiens
Database: Enrichr library LINCS L1000 Chem Pert
Set type: genes differentially expressed after treatment with a drug or compound
Resource: https://clue.io/

Up-regulated or higher (109):
- ACTG1 (actin gamma 1)
- AGO2 (argonaute RISC catalytic component 2)
- AKR1C2 (aldo-keto reductase family 1 member C2)
- ALMS1 (ALMS1 centrosome and basal body associated protein)
- ALPG (alkaline phosphatase, germ cell)
- AMDHD2 (amidohydrolase domain containing 2)
- APEH (acylaminoacyl-peptide hydrolase)
- ARHGEF3 (Rho guanine nucleotide exchange factor 3)
- ARID4B (AT-rich interaction domain 4B)
- ARID5A (AT-rich interaction domain 5A)
- ARPC2 (actin related protein 2/3 complex subunit 2)
- ASRGL1 (asparaginase and isoaspartyl peptidase 1)
- ATP2C1 (ATPase secretory pathway Ca2+ transporting 1)
- BAP1 (BRCA1 associated deubiquitinase 1)
- BBLN (bublin coiled coil protein)
- BEX4 (brain expressed X-linked 4)
- C5 (complement C5)
- CACNA1D (calcium voltage-gated channel subunit alpha1 D)
- CALM3 (calmodulin 3)
- CASP4 (caspase 4)
- CASP6 (caspase 6)
- CCL25 (C-C motif chemokine ligand 25)
- CD209 (CD209 molecule)
- CDADC1 (cytidine and dCMP deaminase domain containing 1)
- CDC45 (cell division cycle 45)
- CDHR1 (cadherin related family member 1)
- CHEK1 (checkpoint kinase 1)
- CHIC2 (cysteine rich hydrophobic domain 2)
- CLOCK (clock circadian regulator)
- CNMD (chondromodulin)
- COL1A1 (collagen type I alpha 1 chain)
- COPS7A (COP9 signalosome subunit 7A)
- CPA4 (carboxypeptidase A4)
- CROCC (ciliary rootlet coiled-coil, rootletin)
- DCAF10 (DDB1 and CUL4 associated factor 10)
- DDX18 (DEAD-box helicase 18)
- DDX28 (DEAD-box helicase 28)
- DHRS12 (dehydrogenase/reductase 12)
- DNAAF2 (dynein axonemal assembly factor 2)
- DNMT3L (DNA methyltransferase 3 like)
- DTNA (dystrobrevin alpha)
- E2F2 (E2F transcription factor 2)
- EDA (ectodysplasin A)
- EMX1 (empty spiracles homeobox 1)
- ENTREP3 (endosomal transmembrane epsin interactor 3)
- EPOR (erythropoietin receptor)
- ERAP1 (endoplasmic reticulum aminopeptidase 1)
- ERLIN1 (ER lipid raft associated 1)
- ESR1 (estrogen receptor 1)
- FADS1 (fatty acid desaturase 1)
- FBXL12 (F-box and leucine rich repeat protein 12)
- FBXO9 (F-box protein 9)
- FCGR2A (Fc gamma receptor IIa)
- FGFR4 (fibroblast growth factor receptor 4)
- FOXRED2 (FAD dependent oxidoreductase domain containing 2)
- GRID2 (glutamate ionotropic receptor delta type subunit 2)
- GRIK1 (glutamate ionotropic receptor kainate type subunit 1)
- GUF1 (GTP binding elongation factor GUF1)
- GYS1 (glycogen synthase 1)
- HADH (hydroxyacyl-CoA dehydrogenase)
- HAVCR1 (hepatitis A virus cellular receptor 1)
- HEG1 (heart development protein with EGF like domains 1)
- HEMK1 (HemK methyltransferase 1, mitochondrial release factors N(5)-glutamine)
- HLF (HLF transcription factor, PAR bZIP family member)
- HSD17B11 (hydroxysteroid 17-beta dehydrogenase 11)
- INF2 (inverted formin 2)
- ING1 (inhibitor of growth family member 1)
- IRS4 (insulin receptor substrate 4)
- JPT2 (Jupiter microtubule associated homolog 2)
- JUN (Jun proto-oncogene, AP-1 transcription factor subunit)
- KAT6A (lysine acetyltransferase 6A)
- KXD1 (KxDL motif containing 1)
- LHX3 (LIM homeobox 3)
- LHX5 (LIM homeobox 5)
- LSM14A (LSM14A mRNA processing body assembly factor)
- LSR (lipolysis stimulated lipoprotein receptor)
- MAIP1 (matrix AAA peptidase interacting protein 1)
- MNAT1 (MNAT1 component of CDK activating kinase)
- NPR2 (natriuretic peptide receptor 2)
- NPY4R (neuropeptide Y receptor Y4)
- NUDT21 (nudix hydrolase 21)
- PHKB (phosphorylase kinase regulatory subunit beta)
- POLR1HASP (POLR1H antisense, pseudogene)
- PPP2R5A (protein phosphatase 2 regulatory subunit B'alpha)
- PTK2B (protein tyrosine kinase 2 beta)
- RB1 (RB transcriptional corepressor 1)
- RBM15B (RNA binding motif protein 15B)
- RFC2 (replication factor C subunit 2)
- SLC27A3 (solute carrier family 27 member 3)
- SMC1A (structural maintenance of chromosomes 1A)
- STUB1 (STIP1 homology and U-box containing protein 1)
- SYNGR3 (synaptogyrin 3)
- TMEM50A (transmembrane protein 50A)
- TRIM13 (tripartite motif containing 13)
- TUBB6 (tubulin beta 6 class V)
- UBQLN2 (ubiquilin 2)
- VAPB (VAMP associated protein B and C)
- ZNF839 (zinc finger protein 839)
- ZNF84 (zinc finger protein 84)
- ZNF93 (zinc finger protein 93)
- ZNHIT1 (zinc finger HIT-type containing 1)
- ZNRF4 (zinc and ring finger 4)
- ZP2 (zona pellucida glycoprotein 2)
- ZPBP (zona pellucida binding protein)
- ZRSR2 (zinc finger CCCH-type, RNA binding motif and serine/arginine rich 2)
- ZSCAN12 (zinc finger and SCAN domain containing 12)
- ZSCAN16 (zinc finger and SCAN domain containing 16)
- ZYX (zyxin)
- ZZEF1 (zinc finger ZZ-type and EF-hand domain containing 1)

Down-regulated or lower (107):
- AAGAB (alpha and gamma adaptin binding protein)
- ABCB6 (ATP binding cassette subfamily B member 6 (LAN blood group))
- ABCF3 (ATP binding cassette subfamily F member 3)
- ABHD2 (abhydrolase domain containing 2, acylglycerol lipase)
- ADAM17 (ADAM metallopeptidase domain 17)
- ADAM3A (ADAM metallopeptidase domain 3A (pseudogene))
- AGER (advanced glycosylation end-product specific receptor)
- AKT1 (AKT serine/threonine kinase 1)
- ANK1 (ankyrin 1)
- APC2 (APC regulator of Wnt signaling pathway 2)
- APMAP (adipocyte plasma membrane associated protein)
- APOA1 (apolipoprotein A1)
- APOC4 (apolipoprotein C4)
- ARSD (arylsulfatase D)
- ASGR2 (asialoglycoprotein receptor 2)
- ATP2C1 (ATPase secretory pathway Ca2+ transporting 1)
- ATP6V0E1 (ATPase H+ transporting V0 subunit e1)
- ATP9A (ATPase phospholipid transporting 9A)
- ATXN7L1 (ataxin 7 like 1)
- AVEN (apoptosis and caspase activation inhibitor)
- BAHD1 (bromo adjacent homology domain containing 1)
- BIRC2 (baculoviral IAP repeat containing 2)
- BRCA2 (BRCA2 DNA repair associated)
- C19orf53 (chromosome 19 open reading frame 53)
- C6orf62 (chromosome 6 open reading frame 62)
- CACNA1A (calcium voltage-gated channel subunit alpha1 A)
- CACNB1 (calcium voltage-gated channel auxiliary subunit beta 1)
- CAMK2A (calcium/calmodulin dependent protein kinase II alpha)
- CAPRIN2 (caprin family member 2)
- CARTPT (CART prepropeptide)
- CCL5 (C-C motif chemokine ligand 5)
- CCNC (cyclin C)
- CDC14B (cell division cycle 14B)
- CDC20 (cell division cycle 20)
- CDC27 (cell division cycle 27)
- CDKN2D (cyclin dependent kinase inhibitor 2D)
- CENPS (centromere protein S)
- CHD7 (chromodomain helicase DNA binding protein 7)
- CHL1 (cell adhesion molecule L1 like)
- CLSTN1 (calsyntenin 1)
- COL9A3 (collagen type IX alpha 3 chain)
- COPZ2 (coat protein complex I subunit zeta 2)
- CORO1A (coronin 1A)
- CPE (carboxypeptidase E)
- CPNE1 (copine 1)
- CRYZ (crystallin zeta)
- CUL3 (cullin 3)
- CYP1A1 (cytochrome P450 family 1 subfamily A member 1)
- CYP2A7P1 (cytochrome P450 family 2 subfamily A member 7 pseudogene 1)
- DLK2 (delta like non-canonical Notch ligand 2)
- DNPH1 (2'-deoxynucleoside 5'-phosphate N-hydrolase 1)
- DPY19L2P2 (DPY19L2 pseudogene 2)
- DRD1 (dopamine receptor D1)
- DRD3 (dopamine receptor D3)
- DYNC1LI2 (dynein cytoplasmic 1 light intermediate chain 2)
- EEF1G (eukaryotic translation elongation factor 1 gamma)
- ELK1 (ETS transcription factor ELK1)
- ENPP1 (ectonucleotide pyrophosphatase/phosphodiesterase 1)
- FAM120A (family with sequence similarity 120 member A)
- FASTKD2 (FASTK mitochondrial RNA regulator 2)
- FBXL18 (F-box and leucine rich repeat protein 18)
- FEV (FEV transcription factor, ETS family member)
- FGFR3 (fibroblast growth factor receptor 3)
- FLAD1 (flavin adenine dinucleotide synthetase 1)
- FOSL1 (FOS like 1, AP-1 transcription factor subunit)
- FYN (FYN proto-oncogene, Src family tyrosine kinase)
- GAB2 (GRB2 associated binding protein 2)
- GABRR2 (gamma-aminobutyric acid type A receptor subunit rho2)
- GFAP (glial fibrillary acidic protein)
- GGA1 (golgi associated, gamma adaptin ear containing, ARF binding protein 1)
- GHR (growth hormone receptor)
- GNG5 (G protein subunit gamma 5)
- GRN (granulin precursor)
- GUK1 (guanylate kinase 1)
- HAUS7 (HAUS augmin like complex subunit 7)
- HCG4B (HLA complex group 4B)
- HRH3 (histamine receptor H3)
- ICAM3 (intercellular adhesion molecule 3)
- IDH2 (isocitrate dehydrogenase (NADP(+)) 2)
- IGF2R (insulin like growth factor 2 receptor)
- KCND3 (potassium voltage-gated channel subfamily D member 3)
- KIR3DL1 (killer cell immunoglobulin like receptor, three Ig domains and long cytoplasmic tail 1)
- KIRREL1 (kirre like nephrin family adhesion molecule 1)
- KNOP1 (lysine rich nucleolar protein 1)
- LHFPL6 (LHFPL tetraspan subfamily member 6)
- LY75 (lymphocyte antigen 75)
- MYDGF (myeloid derived growth factor)
- NALF2 (NALCN channel auxiliary factor 2)
- NEU2 (neuraminidase 2)
- NFATC4 (nuclear factor of activated T cells 4)
- NRP1 (neuropilin 1)
- NTRK2 (neurotrophic receptor tyrosine kinase 2)
- NUP133 (nucleoporin 133)
- OLFML2B (olfactomedin like 2B)
- PGAP3 (post-GPI attachment to proteins phospholipase 3)
- POP4 (POP4 ribonuclease P/MRP subunit)
- PTPN6 (protein tyrosine phosphatase non-receptor type 6)
- PYY (peptide YY)
- RALB (RAS like proto-oncogene B)
- RETREG2 (reticulophagy regulator family member 2)
- RNMT (RNA guanine-7 methyltransferase)
- SHC1 (SHC adaptor protein 1)
- TBC1D15 (TBC1 domain family member 15)
- TMCO1 (transmembrane and coiled-coil domains 1)
- TMEM230 (transmembrane protein 230)
- TNFRSF25 (TNF receptor superfamily member 25)
- WNT6 (Wnt family member 6)
